Set: Bisphenol A 6623 human GSE17624 sample 2656
Species: Homo sapiens
Database: Enrichr library Drug Perturbations from GEO
Study: GSE17624
Set type: genes differentially expressed after treatment with a drug or compound
Resource: http://www.ncbi.nlm.nih.gov/geo/

Up-regulated or higher (212):
ACTB ACTG1 ADIPOR2 ADRM1 ANAPC11 ANXA11 ANXA2 ARF4 ARL6IP1 ARPC1B ATG101 ATP5F1B ATP5ME ATP5MK ATP5PO BANF1 BOLA3 BTAF1 BZW1 C19orf48P CALM2 CCN1 CEBPB CKS1B CLK2
CMC2 CMSS1 COX14 COX16 COX6A1 COX7A2 CS CTSL DBF4 DLD DPM1 DRAP1 DSP EEF1G EEF2 EIF1 EIF2B1 EIF4H EMG1 EPCAM FHL2 FOLR1 FTH1 FTL GABARAPL2
GAPDH GARS1 GGCT GNG10 GOLPH3 GPR108 GTF2B H3-3B H3P6 H4C3 HLTF HSPE1 ID1 IFRD2 IGFBP6 IMP4 KARS1 KDELR3 KRT80 KRTCAP2 LAPTM4A LASP1 LDHB LGALS3 LOC100134445
LOC100505650 LOC100510649 LOC728825 LPCAT1 MALAT1 MINDY3 MMGT1 MORF4L1 MRPL32 MRPL33 MRPL36 MRPS24 MT-ND3 MT-ND4 MT-ND6 MT1H MXRA7 NACA NCOA4 NDUFAB1 NDUFB9 NHP2 NIP7 NME1-NME2 NOPCHAP1
NUBP2 NXN OAZ1 PABPC3 PAPSS1 PARP1 PCBP1 PFDN4 PGRMC1 PHB1 PHB2 PNPT1 POLR2J POMGNT2 PPP1CC PRDX1 PSMA4 PSMA6 PSMA7 PSMC3 PSMC4 PSMC6 PTMA RACK1 RAD21
RAN RBX1 RHOA RILP RND3 RPL11 RPL12 RPL21 RPL23A RPL27 RPL3 RPL30 RPL32 RPL35 RPL36AL RPL37A RPL39 RPL41 RPL5 RPL9 RPLP0 RPLP0P6 RPN2 RPS13 RPS15
RPS15A RPS16 RPS17 RPS18 RPS2 RPS21 RPS23 RPS26 RPS27 RPS29 RPS3 RPS3A RPS6 RPS7 RPSA RSL24D1 S100A16 SAPCD2 SEM1 SETP4 SF3B5 SIAH2 SLC7A5 SMN2 SNHG1
SNHG6 SNRPD2 SNRPF SNRPG SSR2 STRAP STT3A TFPI2 THOC3 TMA7 TMBIM6 TMEM126A TMSB4X TNFRSF12A TNNC1 TOMM20 TTC1 TUBA1C TUBB3 TUBB6 TXN TXNRD1 UBA2 UBA52 UBC
UBE4A UBL5 VAMP7 VARS2 VCL VOPP1 WDR45B YIPF1 YWHAE ZC3HC1 ZCRB1 ZNG1A

Down-regulated or lower (388):
AARS1, ABL1, ABRACL, ADCY6, ADH5, AGRN, AHSA1, ALDOA, ALYREF, AMOTL2, ANP32B, AP2B1, APLP1, ARHGDIA, ARHGEF5, ARPC2, ARPC3, ASF1B, ASS1, ATF4, ATP1A1, ATP5F1D, ATP5MC3, ATP5PD, ATP5PF,
ATP6AP1, ATP6V0C, ATP6V0D1, ATP6V0E2, ATRAID, BASP1, BCAP31, BEX3, BEX5, BRI3BP, C9orf78, CALM1, CALR, CAP1, CAPNS1, CCDC47, CCDC92, CCNB1IP1, CCND1, CCNG1, CCNI, CCT2, CCT3, CD63, CD81,
CD99, CDH3, CDK2AP1, CEP170B, CEP55, CERS2, CETN2, CHCHD10, CHKB, CHMP4B, CNBP, CNIH1, COL4A2, COX5B, COX6B1, COX7A2L, COX7C, COXFA4, CPSF7, CRELD2, CSDE1, CSK, CTNNAL1, CUTA, CWC15,
CXXC5, CYB561, CYC1, CYFIP1, DANCR, DAP, DBI, DCTN3, DCTPP1, DCXR, DDB1, DDIT4, DDX39B, DERA, DGCR6, DNAJB11, DNTTIP2, DVL3, DYNLT1, DYSF, ECI1, EEF1A1, EEF1B2, EIF2AK1, EIF4A3,
EMC10, EMC6, EMX2, ENO1, EPHX1, ERH, FASN, FAU, FIBP, FLNA, FNDC10, FOXD1, FUCA2, FXYD5, GABARAP, GLO1, GLUD1, GNB1, GNG5, GPI, GPX4, GRB2, GRINA, GTF2A1, GTF2IP1,
GYS1, H2AZ1, HES4, HINT2, HK1, HLA-A, HLA-C, HMGB1, HMGB3, HMGN2, HNRNPA3, HNRNPK, HNRNPR, HOMER2, HOXB7, HSD17B10, HSP90AA1, HSP90AB1, HSPB1, HYOU1, IARS1, IARS2, IDH2, IFITM3, IGFBP2,
IGSF8, ILF2, INA, INTS13, IRAK1, IRF2BPL, ITM2B, JTB, JUP, KDM2B, KIAA1143, KIAA1191, KRT19, LAMA5, LAMC1, LAMP1, LAMTOR1, LAMTOR4, LAPTM4B, LCN2, LDHA, LMNB1, LOC158960, LRIG1, LSM7,
LSR, LUZP6, MAGEC1, MAL, MAL2, MAP2K1, MAPK3, MARCKSL1, MCM3, MCUR1, MEST, MGAT1, MIF, MIR1244-3, MKNK2, MLF2, MRFAP1L1, MRPL49, MRPL51, MRPS15, MRPS33, MRPS35, MRPS6, MSN, MSX1,
MT-ND2, MT1F, MT1HL1, MTA1, MTCH1, MYG1, MYH9, MYL12A, NABP2, NACA4P, NAE1, NAP1L1, NAXE, NBPF10, NBPF11, NBPF15, NBPF20, NDRG1, NDUFA1, NDUFA12, NDUFB5, NDUFB6, NDUFC1, NDUFS2, NIPSNAP2,
NME1, NONO, NPTN, NSMCE2, NUCLEOLIN, OS9, OXA1L, P4HB, PABPN1, PAK1IP1, PARK7, PEA15, PEBP1, PET100, PFKM, PFKP, PFN1, PFN2, PGAP6, PHF5A, PIGP, PKD1P1, PKM, PLOD3, POLR2G,
PPA1, PPDPF, PPIF, PPM1G, PRC1, PRDX4, PRDX5, PRDX6, PRKACA, PRKAR1A, PSAT1, PSENEN, PSMB3, PSMB6, PTMAP5, PTPRO, QARS, RAB5IF, RBM23, RBMX, RCN2, REEP4, RILPL2, RNASEK, RPL13A,
RPL13AP6, RPL19, RPL24, RPL34, RPL36A, RPL7A, RPL7L1, RPN1, RPS14P3, RPS20, RPS8, RTL6, RTL8C, S100A10, S100A11, S100A2, S100A4, S100A6, SALL2, SDF2, SEC31B, SELENOS, SELENOW, SEMA3C, SERINC5,
SET, SF3B4, SIGMAR1, SLC1A5, SLC25A1, SLC25A11, SLC25A39, SLC25A5, SLC25A6, SLC2A1, SLC34A2, SLIRP, SLPI, SMARCD1, SNHG8, SNRNP40, SNRPB, SNRPB2, SOD1, SORT1, SPATA20, SPCS1, SPON1, SRM, SRP14,
SRP68, SRP9, SRPRA, SRSF9, SSR3, STARD3NL, STRA13, STUB1, STX18, SUPT16H, SUPT5H, SURF4, SYNGR2, SYTL1, TAF7, TBCC, TGFBI, THEM6, TIMCC, TIMP1, TIMP2, TM9SF2, TMBIM4, TMED2, TMEM123,
TMEM147, TMEM98, TMPO, TOM1, TPI1, TRIM28, TRIR, TRMT112, TRMT5, TSPAN1, TSPAN3, TUBA1A, TUBB, TUBB4B, TUSC1, UBA1, UBA3, UBB, UBE2E2, UBE2E3, UBE2NL, UBE2S, UCP2, UHRF2, UQCRC1,
VDAC2, VMA22, VPS25, WASHC1, WBP11, XRCC6, YBX1, YTHDF2, YWHAB, ZIC2, ZMPSTE24, ZWINT, ZYX
